LJP005 HS578T 3H-AZD-6482-10
Homo sapiens, Enrichr library LINCS L1000 Chem Pert

Set type: genes differentially expressed after treatment with a drug or compound
Resource: https://clue.io/

Up-regulated or higher (34):
A2M ABCC5 ACKR3 AP1S2 CCNG2 CDH11 CFLAR CPE CYBRD1 DAPK1 DNAJA3 ENPP1 GPM6A GPR37 HPGD HSPA13 IGF2BP3 LHX2 MAN2A1 MARCKS MEF2C NFIB NTRK2 PEG3 PLCL1
PSPH PTN QKI RGS5 SLC7A11 SMAD3 TRPS1 VNN1 XIST

Down-regulated or lower (22):
ACTN1, TRIM2, S100A9, KRT18, DDX3Y, POLE2, CHORDC1, LTF, DUSP14, MAGEA3, RPS4Y1, SCG2, IGFBP6, CX3CR1, PTGDS, AEBP1, MYB, HK2, GAL, TFAP2B, SLC2A3, H3-3B
